# Canagliflozin (hemihydrate)_PANC-1

Organism: Homo sapiens
Source: Harmonizome dataset Tahoe Therapeutics Tahoe 100M Perturbation Atlas
Set type: drug perturbation
Association: gene-drug perturbation associations by differential expression of gene following drug perturbation
Measurement: gene expression by RNA-seq

Canagliflozin (hemihydrate) perturbation in PANC-1 cell line (Tahoe Therapeutics)

Increased expression (100):
SUPT5H, SCD, VIM, TMEM41B, FTH1, DGKD, ANGPTL4, VMP1, ERRFI1, S100A6, NPM1, LOC102724023, KLF6, RPS7, EIF3A, DDIT4, DRAP1, RPS2, NFE2L1, NPC1, MAP3K10, EIF2S2, SERINC1, HMGB2, MFGE8,
CHD1, FDPS, RPS3, ARL6IP1, ANP32B, HYOU1, MSMO1, SQLE, SRRM1, HADHA, CHMP5, HLA-E, FBXO32, SINHCAF, SUPT6H, SRSF11, TXNDC12, SYNCRIP, UBE2J2, WEE1, UBE2B, CYP51A1, KPNB1, FTL, TNFRSF10B,
RNASEH2A, EFCAB14, MKRN1, EIF4B, ACBD3, HMGCS1, DEPP1, URI1, DDX18, PPP1R15A, TXNRD1, BCL10, PHRF1, CSDE1, RPS12, GCC2, KYAT3, IER2, ZC3H6, AMN1, PPP1R11, CSNK1A1, MPHOSPH10, FGFR1OP2, IDI1,
CAMLG, HELB, HMGN2, UBAP1, PTPN1, LPIN1, FANCI, ECH1, TBK1, HSD17B12, CEP152, CIB1, RPL17-C18orf32, ZNF608, ATP6V0E1, NARS1, KPNA5, PTP4A2, MXI1, HMGCR, ARPC1B, MINDY2, BCL6, SOAT2, HNRNPDL

Decreased expression (100):
- KCNMA1 (potassium calcium-activated channel subfamily M alpha 1)
- GAPDH (glyceraldehyde-3-phosphate dehydrogenase)
- TRIO (trio Rho guanine nucleotide exchange factor)
- AKAP12 (A-kinase anchoring protein 12)
- AHNAK (AHNAK nucleoprotein)
- FNDC3B (fibronectin type III domain containing 3B)
- SDK1 (sidekick cell adhesion molecule 1)
- DST (dystonin)
- THSD4 (thrombospondin type 1 domain containing 4)
- HSP90B1 (heat shock protein 90 beta family member 1)
- HNRNPA2B1 (heterogeneous nuclear ribonucleoprotein A2/B1)
- MACF1 (microtubule actin crosslinking factor 1)
- PTK2 (protein tyrosine kinase 2)
- SLC35F3 (solute carrier family 35 member F3)
- PABPC1 (poly(A) binding protein cytoplasmic 1)
- KCNQ5 (potassium voltage-gated channel subfamily Q member 5)
- VCL (vinculin)
- FBL (fibrillarin rRNA 2'-O-methyltransferase)
- NAV2 (neuron navigator 2)
- ACTG1 (actin gamma 1)
- FMNL2 (formin like 2)
- TNS3 (tensin 3)
- MYOF (myoferlin)
- RPL35A (ribosomal protein L35a)
- EIF4G2 (eukaryotic translation initiation factor 4 gamma 2)
- LPP (LIM domain containing preferred translocation partner in lipoma)
- AGAP1 (ArfGAP with GTPase domain, ankyrin repeat and PH domain 1)
- RERE (arginine-glutamic acid dipeptide repeats)
- EGFR (epidermal growth factor receptor)
- PTPN14 (protein tyrosine phosphatase non-receptor type 14)
- IGF1R (insulin like growth factor 1 receptor)
- ATXN1 (ataxin 1)
- ZCCHC7 (zinc finger CCHC-type containing 7)
- EEPD1 (endonuclease/exonuclease/phosphatase family domain containing 1)
- TANC2 (tetratricopeptide repeat, ankyrin repeat and coiled-coil containing 2)
- ASAP1 (ArfGAP with SH3 domain, ankyrin repeat and PH domain 1)
- ASPH (aspartate beta-hydroxylase)
- CD44 (CD44 molecule (IN blood group))
- SBF2 (SET binding factor 2)
- HIVEP3 (HIVEP zinc finger 3)
- ANKRD11 (ankyrin repeat domain 11)
- HMGA2 (high mobility group AT-hook 2)
- SAMD4B (sterile alpha motif domain containing 4B)
- UBC (ubiquitin C)
- AKAP13 (A-kinase anchoring protein 13)
- DIAPH2 (diaphanous related formin 2)
- RNF220 (ring finger protein 220)
- EXT1 (exostosin glycosyltransferase 1)
- SEPTIN9 (septin 9)
- ZFAND3 (zinc finger AN1-type containing 3)
- HSPA5 (heat shock protein family A (Hsp70) member 5)
- TMSB10 (thymosin beta 10)
- RPS16 (ribosomal protein S16)
- CTBP2 (C-terminal binding protein 2)
- ATG7 (autophagy related 7)
- ARID1B (AT-rich interaction domain 1B)
- ERO1A (endoplasmic reticulum oxidoreductase 1 alpha)
- ZSWIM6 (zinc finger SWIM-type containing 6)
- PITPNC1 (phosphatidylinositol transfer protein cytoplasmic 1)
- TM4SF1 (transmembrane 4 L six family member 1)
- LOC112694756 (uncharaterized LOC112694756)
- MED13L (mediator complex subunit 13L)
- IMMP2L (inner mitochondrial membrane peptidase subunit 2)
- NF1 (neurofibromin 1)
- EIF4G3 (eukaryotic translation initiation factor 4 gamma 3)
- TMEM123 (transmembrane protein 123)
- PDE10A (phosphodiesterase 10A)
- IGF2BP2 (insulin like growth factor 2 mRNA binding protein 2)
- HSPG2 (heparan sulfate proteoglycan 2)
- MYO10 (myosin X)
- CANX (calnexin)
- MTHFD1L (methylenetetrahydrofolate dehydrogenase (NADP+ dependent) 1 like)
- NHSL1 (NHS like 1)
- INTS6 (integrator complex subunit 6)
- ZNF780B (zinc finger protein 780B)
- SMAD3 (SMAD family member 3)
- TRIP12 (thyroid hormone receptor interactor 12)
- GNB1 (G protein subunit beta 1)
- LDHA (lactate dehydrogenase A)
- TAOK1 (TAO kinase 1)
- ASAP2 (ArfGAP with SH3 domain, ankyrin repeat and PH domain 2)
- ADGRG6 (adhesion G protein-coupled receptor G6)
- SLC38A2 (solute carrier family 38 member 2)
- TCF12 (transcription factor 12)
- ACTN4 (actinin alpha 4)
- AP2B1 (adaptor related protein complex 2 subunit beta 1)
- EFNA5 (ephrin A5)
- SMG1 (SMG1 nonsense mediated mRNA decay associated PI3K related kinase)
- RASAL2 (RAS protein activator like 2)
- NUP98 (nucleoporin 98 and 96 precursor)
- DEK (DEK proto-oncogene)
- RAD51B (RAD51 paralog B)
- QKI (QKI, KH domain containing RNA binding)
- ARHGAP32 (Rho GTPase activating protein 32)
- CTNNA1 (catenin alpha 1)
- RPS24 (ribosomal protein S24)
- PKM (pyruvate kinase M1/2)
- MAP1B (microtubule associated protein 1B)
- PRKDC (protein kinase, DNA-activated, catalytic subunit)
- UBE2E2 (ubiquitin conjugating enzyme E2 E2)
